# LJP005 HS578T 24H-dasatinib-10

Organism: Homo sapiens
Source: Enrichr library LINCS L1000 Chem Pert
Set type: genes differentially expressed after treatment with a drug or compound
Resource: https://clue.io/

Up-regulated or higher (101):
ADA, AKR1C1, AKR1C3, AQP3, ASS1, ATM, AXIN1, BCL11A, BTN3A1, BTN3A3, C14orf132, CAMLG, CASP1, CDC25B, CDKN1C, CEMIP, CEP68, CFB, CFI, CHI3L1, COLEC12, COX7C, CPVL, CREG1, CSGALNACT1,
CST3, CTSG, CTSL, DENND1B, DUSP22, DUSP4, EHD3, ETV1, EVI2A, FAM8A1, FMOD, FOXO4, GABBR1, GAS1, GLRX, GLS, GPNMB, GPSM2, GPX3, GRN, GSAP, H2AC6, H2BC5, HERC6, HLA-F,
HMGN4, HMOX1, HOMER3, IDI1, IFITM1, IGBP1, INSIG1, KYNU, LAMP2, LETMD1, LGALS3, LTA4H, MAF, MSMO1, NDRG1, NEU1, NR4A2, NUPR1, OBSL1, OGT, OSMR, PBXIP1, PLPP3, PRNP, PSMB8,
PSMB9, PTN, PYCARD, RAB29, RAC2, RASGRP1, RETREG1, SELENBP1, SELENOP, SLC5A3, SNHG32, SOX4, ST3GAL5, STC1, SULT1A1, SYNE3, SYT1, THAP11, TMT1A, TPBG, TPP1, VAT1, VAV3, YPEL5, ZFP36L2,
ZNF91

Down-regulated or lower (114):
AK4, ALDH1A1, AMD1, ANXA3, ARHGDIB, ASCC3, ATP1B1, BRCA1, CAVIN1, CCN1, CCN2, CCNF, CD24, CD69, CDC25A, CDC42, CDC6, CENPU, COL5A1, CRISPLD2, CSE1L, DENR, DICER1, DKK1, DLC1,
DSP, DTL, E2F2, EFHD1, EIF5A, EMP1, EZH2, F3, FGF2, FHL2, FOLR1, FOSL1, GADD45B, GALE, GINS2, GLIPR1, GPRC5A, HELLS, HIGD1A, HNRNPD, IER3, IGF1, IGHD, IGHM, IGKV1-5,
IGL, IGLJ3, IGLV2-23, IGLV3-19, IL32, INHBA, JCHAIN, KIFBP, KRT19, KRT7, KRT8, LAMA3, LIG1, LRRC59, MAFF, MAP1B, MCM5, MICAL2, MSMB, MYCBP, NEDD9, NR2F6, NRG1, NUP58, NUP98,
PAICS, PDGFA, PEA15, POLE2, PRSS23, PTX3, RAD51, RGS1, RGS4, RRM2, S100A2, SERPINB2, SERPINE1, SLC16A3, SPINK1, SUV39H1, TACSTD2, TAGLN, TAGLN2, TGFB1I1, THBS1, TNFAIP3, TNFRSF12A, TPM1, TRIP13,
TSC22D2, TUBB, TUBB2A, TUBB3, TUBB4B, TUBB6, TUBG1, TUFT1, UAP1, VCAN, VCL, WSB2, YWHAE, ZWINT
